# CRCGN017_MCF10A.TP53.M_24H:E01

Organism: Homo sapiens
Source: Harmonizome dataset Carcinogenome Chemical Perturbation Carcinogenicity Signatures
Set type: small molecule perturbation
Association: gene-small molecule perturbation associations by differential expression of gene following small molecule perturbation
Measurement: gene expression by L1000 assay

tetrakis(hydroxymethyl)phosphonium sulfate 101.98 um perturbation at 24 h in MCF10A.TP53.M (Carcinogenome)

Increased expression (236):
NUCB2, MLLT11, RBKS, SQSTM1, AKR1C3, SLC35A3, GLRX, TXNRD1, ST6GALNAC2, RBP4, FBXL12, ABCB6, MYL9, WFS1, UGDH, LRP10, HMOX1, PERP, HBA1, NIT1, BLVRB, GPX2, AUP1, POLD4, HYOU1,
CYB5R1, RPL39L, SLC2A6, SYNC, DDA1, PITPNM1, UGT1A10, ARMCX3, CCPG1, MANF, ADH7, MUC1, SCPEP1, ALDH1A1, AKR1C1, ACAA1, TSKU, MINDY1, PKIG, AGR2, TRIM16, RPN1, SLC35B1, ELF4, AMOTL2,
TNIP1, TRIM8, TPPP3, SPINT1, WIF1, LMF1, EIF2AK3, COA4, MUC13, PHKA1, CSRP1, GMPPA, PSG5, DHRS7, AAMDC, OSR2, P4HTM, TMEM134, MMP2, YTHDF1, EMC3, TBC1D31, ZNF14, DUSP14, HSPA1A,
CYP4F11, SIRT7, MFAP5, DAPL1, CNN1, SLC67A1, PPP1R11, METTL22, SPATA2L, PAMR1, WIPI1, PDLIM1, STAP2, PLSCR3, H2BC21, CERS4, CLCA2, ABHD4, NCSTN, TMEM40, HSPB3, TNFRSF1A, CES1, TUBA4B, FABP3,
TSGA10, FOSL2, ZMPSTE24, TPM1, SLC50A1, BCL2L1, IL17RA, CTSA, PRSS8, RHOQ, IL32, SLC25A20, LBP, SAA2, CPSF4, PSG2, GORASP2, RND3, GSTM2, SULT1A2, CHKB, RAB5IF, ADM, IER5, DDX41,
AOX1, ARPP21, DES, PBXIP1, ACKR3, TMEM248, CLN3, P4HA2, GPR6, SLC16A2, ATOSB, TIMP2, DGKA, SEMA3E, IRF9, GMEB2, YIPF4, UGT1A8, TMEM127, HBD, PSG6, NQO1, PLAAT2, SCN1B, YIPF1,
LPCAT3, TACC2, OSBPL2, MAIP1, DCTN1, P4HA1, NUAK2, CDIPT, ABCC1, EGLN3, RHBDF2, FBLN2, BDKRB2, TCEA2, FBXO40, TM9SF3, TM9SF2, GPC1, SMIM5, FEZ2, CD55, BHMT2, TRIM13, IRS1, HHIPL2,
DNAJB1, FSD1, STX4, HCFC1R1, RAI2, CALCOCO1, DHX32, LAPTM4A, HPSE, CRISP3, TAGLN2, MYH7, SIL1, RNF13, GRAMD4, TTC9, PLEKHG6, S100A14, IFT54, LRRC32, FGF3, KATNIP, DNAI7, SDC4, PLA2G15,
TRIM15, MVP, SHARPIN, TGM3, PSG7, PDGFD, FAM114A1, GABARAPL1, AKR1C4, CLXN, GADD45G, RAP1GAP, RIGI, PGAP3, RAB4B, GCLC, ZBBX, ATP6V0C, CREB3L4, APOD, NAA60, HPGDS, GRB7, HECTD3, SEPHS2,
ZMYND10, SPSB1, MLF2, CHPF2, EHD3, UBE2V1, RNASE4, GSTA1, INO80B, DRC3, NOL3

Decreased expression (265):
KIF20A, UBE2C, KIF14, CCNB2, THAP11, TOP2A, PSRC1, PLK1, HSPA8, KIF23, CD320, HMMR, FOXM1, C1QBP, ASPM, CDK1, TUBB6, KIF15, CENPA, KIF4A, CLPX, KIF11, HEATR1, BIRC5, NCAPH,
CCNA2, STMN1, LBR, NPDC1, HJURP, TPX2, OXCT1, DLGAP5, CDC20, DEPDC1, KIF18A, DCK, SPC25, TROAP, SKA1, EZH2, MKI67, NUSAP1, CENPE, NEIL3, PTTG1, HADH, ERCC6L, CDCA3, POLE2,
FBXO5, CDC25C, CCNF, CKAP2, CCNB1, NEK2, CDKN3, PSIP1, OIP5, NDC80, PRC1, TTK, CDC25B, SUV39H1, FANCI, SPAG5, PIMREG, CDC45, PBK, CETN3, SMC4, PARP2, NCAPD2, CEP76, CDCA8,
SHCBP1, MYBL2, RACGAP1, ARL6IP1, NCAPD3, BORA, KIFBP, SPDL1, CDCA4, ANKRD10, THYN1, SESN1, SLC35F2, FIRRM, CCNG1, PARPBP, RFC5, CDC7, COL4A2, TACC3, CEP55, CHEK1, DHFR, HMGB2, CENPN,
NUP133, CS, GPHN, CENPF, AURKB, EXO1, DDX46, DCP2, SELL, DSN1, DARS2, ASF1B, METTL4, KNTC1, DBF4, NUP85, WDHD1, ATP5F1B, PSMG1, DCTD, TMPO, TRIP13, MDC1, CHAF1B, ARHGAP11A,
CKS2, KIF2C, CENPI, CKAP5, CDT1, AURKA, AP3M2, KIF18B, COL4A1, DECR1, DEK, GEMIN2, ETV1, NUP88, GRAMD1B, MPHOSPH9, NCAPG, STIL, NETO2, HMGN2, ELOVL2, DONSON, AK8, RAD51AP1, MAD2L1,
LRIG1, WDR76, CEP192, NLRP4, YEATS4, NSD2, GTSE1, CCNT1, GINS2, MGP, ITGB3BP, ARHGAP19, HOXC6, POLA1, PLK4, AFG3L2, SLC25A40, WASF2, ABCE1, TRMT5, CITED1, LARS2, YKT6, WDR6, POLE,
MIS18A, CHRNA5, PALS2, KRR1, PRPF38B, PSME2, ZWILCH, TIMELESS, BNIP2, AHCTF1, INTS14, NCAPG2, RPA3, TLR4, BUB1, PTPN9, ICE2, PAFAH1B3, ACOT7, CDK4, USP1, NPY1R, RFWD3, GATB, CPAP,
NUDT21, ZC3H14, MBIP, SSH1, HSPD1, SMC1A, POLG2, LMNB1, LAGE3, PLP1, RBM14-RBM4, NUP43, TRAPPC4, F2R, HOXA5, SLC25A3, NDC1, PAQR6, PCDHB11, USP39, NKAPD1, BRCA1, CEP85, MCM10, HNRNPH3,
CTNNAL1, TTF1, SDHB, HELLS, KPNA2, HMGB1, ANP32B, FOXRED2, RAD51C, LRRC20, MGA, UBR7, ACOD1, TCOF1, RIC8B, S100PBP, PSME1, SLC25A10, HNRNPA2B1, CENPC, HMGA2, SNUPN, DNAJC9, HLA-DRB3, PSMC3IP,
DNA2, EXOSC9, NEMP1, HNRNPM, TAF5, SCML2, TTC19, UTP20, IGFBP7, GNPDA1, UXT, VRK1, TDP1, SUPT16H, GALNT11
